Organism: Homo sapiens
Source: Harmonizome dataset LINCS L1000 CMAP Signatures of Differentially Expressed Genes for Small Molecules
Set type: small molecule perturbation
Association: gene-small molecule associations by differential expression of gene following small molecule perturbation
Measurement: gene expression by L1000 assay

Increased expression (24):
1060P11.3, CCNG2, CD36, CDK19, CEBPD, COL15A1, DLK1, DSP, ENPP2, ERBB3, FLRT2, FOLH1, GALC, HS2ST1, IGL, IRS2, OPN3, PIK3CA, RAP1GAP, SLC38A2, TLE1, TRIM29, TSC22D3, VAV3

Decreased expression (38):
- ALDH7A1 (aldehyde dehydrogenase 7 family member A1)
- AXL (AXL receptor tyrosine kinase)
- CCND1 (cyclin D1)
- CEACAM6 (CEA cell adhesion molecule 6)
- CORO1C (coronin 1C)
- CXCL8 (C-X-C motif chemokine ligand 8)
- DKK1 (dickkopf Wnt signaling pathway inhibitor 1)
- DNAJB1 (DnaJ heat shock protein family (Hsp40) member B1)
- DUSP4 (dual specificity phosphatase 4)
- EGR3 (early growth response 3)
- F3 (coagulation factor III, tissue factor)
- FIS1 (fission, mitochondrial 1)
- FOSL1 (FOS like 1, AP-1 transcription factor subunit)
- GPRC5A (G protein-coupled receptor class C group 5 member A)
- HBEGF (heparin binding EGF like growth factor)
- HSPA6 (heat shock protein family A (Hsp70) member 6)
- IER3 (immediate early response 3)
- KLF6 (KLF transcription factor 6)
- LIF (LIF interleukin 6 family cytokine)
- MAFF (MAF bZIP transcription factor F)
- MAT2A (methionine adenosyltransferase 2A)
- MCL1 (MCL1 apoptosis regulator, BCL2 family member)
- MYC (MYC proto-oncogene, bHLH transcription factor)
- NR4A3 (nuclear receptor subfamily 4 group A member 3)
- OLFM4 (olfactomedin 4)
- PHLDA1 (pleckstrin homology like domain family A member 1)
- PHLDA2 (pleckstrin homology like domain family A member 2)
- PSPH (phosphoserine phosphatase)
- PTPRN2 (protein tyrosine phosphatase receptor type N2)
- RGS2 (regulator of G protein signaling 2)
- SLC25A46 (solute carrier family 25 member 46)
- TFF3 (trefoil factor 3)
- TMEM45A (transmembrane protein 45A)
- TMSB15A (thymosin beta 15A)
- TNFRSF12A (TNF receptor superfamily member 12A)
- TSPAN1 (tetraspanin 1)
- UBE2S (ubiquitin conjugating enzyme E2 S)
- UGCG (UDP-glucose ceramide glucosyltransferase)

Set: BRD-A87137733_GSK-690693_BT20_3_h_0.04_um
